Isocorydine_CHP-212
Homo sapiens, Harmonizome dataset Tahoe Therapeutics Tahoe 100M Perturbation Atlas

Isocorydine perturbation in CHP-212 cell line (Tahoe Therapeutics)

Set type: drug perturbation
Association: gene-drug perturbation associations by differential expression of gene following drug perturbation
Measurement: gene expression by RNA-seq

Increased expression (100):
- IGF2 (insulin like growth factor 2)
- ANTXR1 (ANTXR cell adhesion molecule 1)
- PLAT (plasminogen activator, tissue type)
- BPTF (bromodomain PHD finger transcription factor)
- FMN1 (formin 1)
- MYH9 (myosin heavy chain 9)
- LSAMP (limbic system associated membrane protein)
- SPTBN1 (spectrin beta, non-erythrocytic 1)
- MACF1 (microtubule actin crosslinking factor 1)
- SLIT2 (slit guidance ligand 2)
- TRIO (trio Rho guanine nucleotide exchange factor)
- TLE4 (TLE family member 4, transcriptional corepressor)
- HSPA8 (heat shock protein family A (Hsp70) member 8)
- CEMIP (cell migration inducing hyaluronidase 1)
- COL4A2 (collagen type IV alpha 2 chain)
- LRFN5 (leucine rich repeat and fibronectin type III domain containing 5)
- THBS1 (thrombospondin 1)
- SLC6A6 (solute carrier family 6 member 6)
- TPST1 (tyrosylprotein sulfotransferase 1)
- RNF213 (ring finger protein 213)
- HNRNPA2B1 (heterogeneous nuclear ribonucleoprotein A2/B1)
- KLF6 (KLF transcription factor 6)
- GAPDH (glyceraldehyde-3-phosphate dehydrogenase)
- PTPRE (protein tyrosine phosphatase receptor type E)
- VCL (vinculin)
- VMP1 (vacuole membrane protein 1)
- FAM107B (family with sequence similarity 107 member B)
- THSD4 (thrombospondin type 1 domain containing 4)
- TPT1 (tumor protein, translationally-controlled 1)
- ARHGAP9 (Rho GTPase activating protein 9)
- SOS1 (SOS Ras/Rac guanine nucleotide exchange factor 1)
- PDE3A (phosphodiesterase 3A)
- RIGI (RNA sensor RIG-I)
- PTPRD (protein tyrosine phosphatase receptor type D)
- COL1A1 (collagen type I alpha 1 chain)
- EGR1 (early growth response 1)
- CTSB (cathepsin B)
- CDH10 (cadherin 10)
- EEF1G (eukaryotic translation elongation factor 1 gamma)
- RET (ret proto-oncogene)
- PDE10A (phosphodiesterase 10A)
- EEF2 (eukaryotic translation elongation factor 2)
- AMOTL1 (angiomotin like 1)
- LPP (LIM domain containing preferred translocation partner in lipoma)
- TEAD1 (TEA domain transcription factor 1)
- DST (dystonin)
- PCBP3 (poly(rC) binding protein 3)
- MYCN (MYCN proto-oncogene, bHLH transcription factor)
- STK38L (serine/threonine kinase 38 like)
- PALM2AKAP2 (PALM2 and AKAP2 fusion)
- TENM4 (teneurin transmembrane protein 4)
- LGR5 (leucine rich repeat containing G protein-coupled receptor 5)
- EXOC4 (exocyst complex component 4)
- STAT1 (signal transducer and activator of transcription 1)
- COL3A1 (collagen type III alpha 1 chain)
- EPAS1 (endothelial PAS domain protein 1)
- PPFIBP1 (PPFIB scaffold protein 1)
- SERPINE1 (serpin family E member 1)
- TIMP3 (TIMP metallopeptidase inhibitor 3)
- ADAMTS9 (ADAM metallopeptidase with thrombospondin type 1 motif 9)
- CRH (corticotropin releasing hormone)
- SMAD3 (SMAD family member 3)
- LAMC1 (laminin subunit gamma 1)
- HNRNPA1 (heterogeneous nuclear ribonucleoprotein A1)
- COL18A1 (collagen type XVIII alpha 1 chain)
- ANTXR2 (ANTXR cell adhesion molecule 2)
- TNFRSF19 (TNF receptor superfamily member 19)
- FKBP10 (FKBP prolyl isomerase 10)
- GSE1 (Gse1 coiled-coil protein)
- CEMIP2 (cell migration inducing hyaluronidase 2)
- MAP1B (microtubule associated protein 1B)
- SLC38A2 (solute carrier family 38 member 2)
- PLEKHA4 (pleckstrin homology domain containing A4)
- ADAR (adenosine deaminase RNA specific)
- SPTAN1 (spectrin alpha, non-erythrocytic 1)
- BABAM2 (BRISC and BRCA1 A complex member 2)
- PTPRM (protein tyrosine phosphatase receptor type M)
- IGFBP3 (insulin like growth factor binding protein 3)
- ITGA2 (integrin subunit alpha 2)
- AFF3 (ALF transcription elongation factor 3)
- IFIT3 (interferon induced protein with tetratricopeptide repeats 3)
- PITPNC1 (phosphatidylinositol transfer protein cytoplasmic 1)
- PLPP1 (phospholipid phosphatase 1)
- CADM1 (cell adhesion molecule 1)
- SLC25A37 (solute carrier family 25 member 37)
- NFKB1 (nuclear factor kappa B subunit 1)
- PTPRK (protein tyrosine phosphatase receptor type K)
- RGS4 (regulator of G protein signaling 4)
- FAM171A1 (family with sequence similarity 171 member A1)
- NPAS2 (neuronal PAS domain protein 2)
- GNG2 (G protein subunit gamma 2)
- NFKBIZ (NFKB inhibitor zeta)
- EIF2AK2 (eukaryotic translation initiation factor 2 alpha kinase 2)
- DNM3 (dynamin 3)
- SEPTIN9 (septin 9)
- AKAP12 (A-kinase anchoring protein 12)
- HUWE1 (HECT, UBA and WWE domain containing E3 ubiquitin protein ligase 1)
- PPP1R15A (protein phosphatase 1 regulatory subunit 15A)
- TPM3 (tropomyosin 3)
- CXCL8 (C-X-C motif chemokine ligand 8)

Decreased expression (100):
DDX1, PTMA, RPLP1, VIM, LUC7L3, RPS6, RBPJ, FAM13A, DPH6, MEIS2, NPEPPS, HELZ, BCAT1, TOMM20, WDR45B, GOLGA4, SETD5, FBXL20, NDRG1, KMT2E, ZNF292, HSP90B1, SCD, RPS24, DTNA,
USP3, LINGO2, OGA, ARID4B, FTL, PTPN13, RNF145, TMSB10, GBE1, DSTN, RPS19, RBMS3, GNAS, HSPD1, SPARC, COPA, ANKRD28, LCORL, LPIN1, GLG1, GULP1, PHIP, DCAF7, RPL34, TNPO1,
MDM2, P4HA1, UBR5, RPL31, SEPTIN2, PKM, ZMYM2, RTN4, CDH2, VDAC1, SOX9, PPM1D, ACBD3, PNISR, PFKFB4, USP34, SLMAP, FNDC3B, RPL19, RBM25, RPL32, KDM3A, SRP54, LDHB, SMARCC1,
MIS18BP1, B3GALT1, HSP90AA1, RPL28, NKTR, ESYT2, SCAF11, ZC3H15, RPS14, CPED1, RAB6A, CNOT2, RPLP0, GPRC5A, CEP95, RNF150, UBE2E2, RNF24, MMAB, BNIP3L, NAP1L1, SLC8A1, STAG2, NUP58, CABIN1
